Organism: Homo sapiens
Source: Enrichr library MCF7 Perturbations from GEO
Set type: genes differentially expressed in MCF7 cells after a perturbation
Resource: http://www.ncbi.nlm.nih.gov/geo/

Up-regulated or higher (304):
ACBD5, ACSL3, ACTR10, ADIPOR2, AGR3, ALCAM, AMIGO2, ANAPC13, ANKRD50, ANLN, ANP32B, ANXA3, APEX1, APPBP2, ARL4A, ARL6IP1, ARL6IP5, ATAD2, ATP2B1, ATP5F1A, ATP5PB, BAG3, BAZ1A, BCAS2, BCLAF1,
BEX3, BIRC6, BLOC1S2, BRIP1, BUB3, CALM2, CAV1, CBX3, CCDC47, CCDC59, CCNG1, CCT5, CD24, CDV3, CEBPZ, CEP15, CETN2, CETN3, CFAP20, COX6C, CSDE1, CSE1L, CYCS, DBI, DCAF6,
DCPH1, DDX1, DDX21, DDX5, DEK, DHX15, DLD, DLGAP5, DSP, DYNC1I2, EEF1B2, EEF2, EEIG2, EIF2A, EIF3A, EIF3E, EIF3H, EIF4A2, EIF5B, EMC2, EMP2, EPRS1, ERH, EVL, EXOC1,
FREM2, GDI2, GGCT, GMFB, GNA13, GSTM3, GTF2IP1, H2AC6, H2BC12, H2BC12L, H2BC21, H2BC5, H3-3B, H3P6, H4C3, HACD3, HAT1, HEXB, HIF1A, HINT1, HLTF, HMCN1, HMGB1, HMGB2, HMGN1,
HMGN2, HMMR, HNRNPA1, HNRNPA1P10, HNRNPA2B1, HNRNPA3, HSBP1, HSP90AA1, HSP90AB1, HSP90B1, HSPD1, IARS1, IDH1, IDI1, ILF2, IQGAP1, ISOC1, KIF21A, KIF5B, KPNA2, KRCC1, KRT18, KTN1, KYNU, LUC7L3,
LXN, MAL2, MALAT1, MAPK6, MATR3, MGST1, MIR1244-3, MORF4L1, MORF4L2, MPHOSPH10, MRFAP1, MRPS21, MT-CO1, MT2A, MTIF2, MYL12B, MYO5C, MYO6, NACA, NAE1, NAP1L1, NARS1, NAT1, NBN, NBPF14,
NBPF9, NCKAP1, NCOA4, NDUFA1, NDUFA12, NDUFB3, NECAB1, NEK7, NOL8, NOP10, NOP58, NPC2, NPM1, NRIP1, NSA2, NUCKS1, NUP107, OSBPL9, PABPC1, PABPC3, PAPSS2, PDCD10, PJA2, PLK2, PLOD2,
PNN, PNPT1, PPIA, PPIG, PRKAR1A, PRPF40A, PSMA4, PSMA6, PSMC6, PSMD10, PSMD14, PTGES3, PTMA, PTMAP5, PTPRK, RAB1A, RAN, RAP2C, RASEF, RASGRP1, RBBP8, RDX, RFC4, RHOBTB3, RPF2,
RPL10A, RPL13A, RPL13AP6, RPL17, RPL22, RPL23A, RPL24, RPL26, RPL3, RPL34, RPL36AL, RPL4, RPL41, RPL6, RPL7A, RPL9, RPLP0, RPS14P3, RPS18, RPS20, RPS23, RPS27A, RPS6, RPS6KB1, RPS8,
RRM2, RTRAF, S100A10, SACK1B, SBDS, SCD, SDCBP, SELENOF, SEM1, SEMA3C, SET, SETP4, SF3B1, SGK3, SH3BGRL, SH3YL1, SLC25A5, SLC38A1, SLC38A2, SLC39A6, SLC6A14, SMC3, SMC4, SMIM15, SNHG1,
SNHG6, SNHG8, SNRPD3, SNX2, SRP14, SRP19, SRP54, SRP9, SSB, STAG2, SUCO, SULF2, SYTL2, SYTL5, TATDN1, TAX1BP1, TBC1D9, TBCA, TBK1, TCEAL4, TFF1, THAP12, THOC2, THOC7, TMBIM4,
TMEM64, TMSB10, TMSB4X, TOMM7, TOP2A, TOP2B, TOPBP1, TPD52L1, TPR, TPRKB, TPT1, TRIM37, TSPAN13, TTC3, UBB, UBC, UBE4A, UBXN4, UGP2, UQCRB, USP1, VBP1, XRCC5, YME1L1, YWHAZ,
ZCRB1, ZNF146, ZNG1A, ZWINT

Down-regulated or lower (296):
ATP6V0C RPL15 PSMB3 RPLP1 PFDN5 SMARCD2 CLPTM1L SUPT4H1 ID2 RPL35 TIMP3 GPI HSD17B10 TIMCC HLA-A CXXC5 EIF3G PNRC1 RUVBL2 EIF3CL EDF1 DCTPP1 GLA MCM7 NELFCD
SNRPC RPL18 EIF3K PSMC4 NAA10 WDR45B DYNLL1 PPP4C MRPL10 TPD52L2 HDGF TAX1BP3 RAB5IF NDUFB10 UBA52 DDIT4 TIMP1 MT-ND3 WDR83OS FLNA RNASEK TUBB2A PSMD8 DDOST MARCKSL1
FAU SAT1 RBM4 TSEN34 SF3B5 FXYD3 GPRC5A RPS11 TK1 RPS16 HSPA1B NDUFAB1 NDUFB11 NDUFA13 RPL30 ODC1 S100A13 SKP1 RPL27 EIF5A KLF4 LAMA5 STARD10 RPS15 YWHAG
VPS4A TOMM5 APRT FTSJ3 MKNK2 TUBA1A S100P STUB1 AP2S1 TIMM50 BOLA2B S100A16 UQCR10 STK24 BLVRB ERRFI1 PSMB6 PRR13 TNFRSF12A DIABLO LUZP6 COPS6 PRELID1 ALDOA CYC1
UBE2M HSPB1 DDX39A BOLA2 PFN1 BCAP31 TST WBP11 TRIAP1 CCT7 PKM ID1 TAGLN2 TMEM147 OAZ1 TUBB S100A11 GRB2 KDELR2 SSR2 GNG5 SNRPA1 NACA4P COX5A CAPZB
SYNGR2 TMEM183BP C19orf53 CHCHD2 GLRX5 LAPTM4B PEDS1 KIAA1191 FTL HNRNPL LYPLA1 AHCY SAC3D1 UCP2 EEF1G TPI1 LASP1 SNRPB FIS1 TMEM14A XBP1 POLR2J TUBB4B PSMC3 RAD23A
CBX4 ATP6V0B GABARAP NME1 SERPINA3 NDUFB9 SEMA4C IER2 SFXN2 CIAO2B YBX1 RPS25 ZFAND2A GINS1 NDUFS5 PSMB5 SEC16A MRPS24 SLC35B1 SYPL1 ANAPC11 RPS19 NDUFB1 ATP5F1E ECHS1
WDR82 CFL1 POLR2L UBE2V1 SSR4 PRDX4 JTB RAB1B PSME2 NDUFA3 ANKRD39 NME4 EIF6 RPL36 MPG NOMO2 TMEM258 IER3 CORO1B UBE2S TMEM14B CLDN7 AUP1 PHB1 RNASEH2A
CAPNS1 TRIM28 CSNK2B PHB2 SNRNP25 NOSIP MRPL11 NTAQ1 SLIRP PPP1CA MDH2 DCXR RPN1 FTH1P5 KRT6A BCAS3 MYC NPTN CMC1 PGK1 ACTB TUBB3 NQO1 POLR2G COX8A
UFD1 JUP ID3 SUMO2 C12orf75 ARPC1A CIAO2A DDB1 IER5 PPIB EIF3I GTF3C6 EIF1 SEPHS2 POM121C ADRM1 P4HB GPX4 SH3BGRL3 PUF60 CD81 ACTN1 MRPL9 B3GALNT1 LAPTM4A
CYP1B1 ATRAID CYFIP1 CDIPT HSPA1A NDUFB4 ATP6AP1 UQCRQ ACTG1 POLE3 NICOL1 NTMT1 NAA38 HSCB NHP2 GDF15 BCL7C ATF4 AREG CEBPB ADIPOR1 MAP1LC3B POLR2I ARF4 WAC-AS1
UQCRC1 C1QBP CLIC1 DANCR COX6B1 LCMT1 PRMT1 MTCH1 RNPS1 DYNLT3 RPSA COXFA4 CDKN1A GNB2 ELOB YBX3 TKT PCBP1 TMA7 RPL12 ALYREF

Gene list: CDH11 siRNA 96 hrs GSE53668 mcf7:297
Study: GSE53668
